Organism: Homo sapiens
Source: Enrichr library LINCS L1000 Chem Pert
Set type: genes differentially expressed after treatment with a drug or compound
Resource: https://clue.io/

Up-regulated or higher (50):
ARMCX1, HNMT, PLVAP, S100P, MLPH, HSD17B11, CEACAM6, GPR37, PAWR, TYROBP, PLIN2, PBX1, MPDZ, ABCA1, CHI3L1, AZGP1, IRS1, TRAPPC6A, CD44, SPRY1, TFPI, COL3A1, BCHE, BAZ2B, CDKN1A,
HAL, FXYD6, IGF1R, HPGD, ID4, IRS2, RGS5, ARG1, VWF, EPHA4, MTMR11, EDN1, SERPINB2, TFPI2, POSTN, BCL6, AHNAK2, ASPN, DNAJB6, CCND1, SPRY2, CDC42BPA, FOXO4, SULF1, ATP9A

Down-regulated or lower (69):
- ADAMTS1 (ADAM metallopeptidase with thrombospondin type 1 motif 1)
- AOC1 (amine oxidase copper containing 1)
- AQP3 (aquaporin 3 (Gill blood group))
- ASNS (asparagine synthetase (glutamine-hydrolyzing))
- BICC1 (BicC family RNA binding protein 1)
- BNIP3 (BCL2 interacting protein 3)
- CASP7 (caspase 7)
- CCL2 (C-C motif chemokine ligand 2)
- CD58 (CD58 molecule)
- CHST15 (carbohydrate sulfotransferase 15)
- CLN5 (CLN5 lysosomal BMP synthase)
- COL9A3 (collagen type IX alpha 3 chain)
- CTSZ (cathepsin Z)
- CYP1B1 (cytochrome P450 family 1 subfamily B member 1)
- DDIT4 (DNA damage inducible transcript 4)
- DHCR24 (24-dehydrocholesterol reductase)
- EGF (epidermal growth factor)
- FABP5 (fatty acid binding protein 5)
- FKBP14 (FKBP prolyl isomerase 14)
- FOLR1 (folate receptor alpha)
- GCLM (glutamate-cysteine ligase modifier subunit)
- GPD1L (glycerol-3-phosphate dehydrogenase 1 like)
- GSTM3 (glutathione S-transferase mu 3)
- H2BC12 (H2B clustered histone 12)
- HMGCS1 (3-hydroxy-3-methylglutaryl-CoA synthase 1)
- HOXC6 (homeobox C6)
- HSPA8 (heat shock protein family A (Hsp70) member 8)
- IGFBP3 (insulin like growth factor binding protein 3)
- INSIG1 (insulin induced gene 1)
- KAZN (kazrin, periplakin interacting protein)
- KDELR3 (KDEL endoplasmic reticulum protein retention receptor 3)
- KLF4 (KLF transcription factor 4)
- KRT14 (keratin 14)
- L1CAM (L1 cell adhesion molecule)
- LRRC59 (leucine rich repeat containing 59)
- MAGEA12 (MAGE family member A12)
- MAGEA3 (MAGE family member A3)
- MAGEA5P (MAGE family member A5, pseudogene)
- MAGEA6 (MAGE family member A6)
- ME1 (malic enzyme 1)
- MLF1 (myeloid leukemia factor 1)
- MLLT11 (MLLT11 transcription factor 7 cofactor)
- MTHFD2 (methylenetetrahydrofolate dehydrogenase (NADP+ dependent) 2, methenyltetrahydrofolate cyclohydrolase)
- NEFH (neurofilament heavy chain)
- NEFL (neurofilament light chain)
- OAT (ornithine aminotransferase)
- ODC1 (ornithine decarboxylase 1)
- P3H2 (prolyl 3-hydroxylase 2)
- P4HA2 (prolyl 4-hydroxylase subunit alpha 2)
- PDLIM4 (PDZ and LIM domain 4)
- PFN2 (profilin 2)
- PGM1 (phosphoglucomutase 1)
- PHGDH (phosphoglycerate dehydrogenase)
- PHLDA2 (pleckstrin homology like domain family A member 2)
- PRAME (PRAME nuclear receptor transcriptional regulator)
- PSAT1 (phosphoserine aminotransferase 1)
- PYCR1 (pyrroline-5-carboxylate reductase 1)
- QPRT (quinolinate phosphoribosyltransferase)
- S100A2 (S100 calcium binding protein A2)
- SCARB1 (scavenger receptor class B member 1)
- SKIC8 (SKI8 subunit of superkiller complex)
- SLC39A14 (solute carrier family 39 member 14)
- SRPRB (SRP receptor subunit beta)
- SUB1 (SUB1 regulator of transcription)
- TARS1 (threonyl-tRNA synthetase 1)
- TFRC (transferrin receptor)
- TGFBI (transforming growth factor beta induced)
- YARS1 (tyrosyl-tRNA synthetase 1)
- YWHAE (tyrosine 3-monooxygenase/tryptophan 5-monooxygenase activation protein epsilon)

Gene set: LJP005 HA1E 24H-GDC-0980-0.37
